Organism: Homo sapiens
Source: Enrichr library Drug Perturbations from GEO 2014
Set type: genes differentially expressed after treatment with a drug or compound
Resource: http://www.ncbi.nlm.nih.gov/geo/

Up-regulated or higher (80):
- HSPA1B (heat shock protein family A (Hsp70) member 1B)
- ID2B (inhibitor of DNA binding 2B (pseudogene))
- WARS1 (tryptophanyl-tRNA synthetase 1)
- HSPA5 (heat shock protein family A (Hsp70) member 5)
- S100A10 (S100 calcium binding protein A10)
- TNFAIP6 (TNF alpha induced protein 6)
- FTH1 (ferritin heavy chain 1)
- CHI3L1 (chitinase 3 like 1)
- VDAC3 (voltage dependent anion channel 3)
- GBP1 (guanylate binding protein 1)
- RND3 (Rho family GTPase 3)
- RPS20 (ribosomal protein S20)
- ASPN (asporin)
- VCAM1 (vascular cell adhesion molecule 1)
- S100A6 (S100 calcium binding protein A6)
- MMP3 (matrix metallopeptidase 3)
- HBB (hemoglobin subunit beta)
- RPL24 (ribosomal protein L24)
- FAS (Fas cell surface death receptor)
- ATF4 (activating transcription factor 4)
- EIF1 (eukaryotic translation initiation factor 1)
- NNMT (nicotinamide N-methyltransferase)
- RPS27 (ribosomal protein S27)
- ARPC2 (actin related protein 2/3 complex subunit 2)
- TNFAIP3 (TNF alpha induced protein 3)
- GHITM (growth hormone inducible transmembrane protein)
- SPCS2P4 (signal peptidase complex subunit 2 pseudogene 4)
- GPX1 (glutathione peroxidase 1)
- SEC61B (SEC61 translocon subunit beta)
- IGFBP7 (insulin like growth factor binding protein 7)
- IL24 (interleukin 24)
- HSD11B1 (hydroxysteroid 11-beta dehydrogenase 1)
- PTGS2 (prostaglandin-endoperoxide synthase 2)
- PLA2G2A (phospholipase A2 group IIA)
- PMAIP1 (phorbol-12-myristate-13-acetate-induced protein 1)
- RPS19 (ribosomal protein S19)
- TNNC2 (troponin C2, fast skeletal type)
- LOC100507328
- RPL17 (ribosomal protein L17)
- RPS27L (ribosomal protein S27 like)
- 221419_S_AT
- ID2 (inhibitor of DNA binding 2)
- SEC61G (SEC61 translocon subunit gamma)
- THBS2 (thrombospondin 2)
- SERPINE2 (serpin family E member 2)
- RIPK2 (receptor interacting serine/threonine kinase 2)
- SDCBP (syndecan binding protein)
- PSAP (prosaposin)
- SFRP4 (secreted frizzled related protein 4)
- TAGLN2 (transgelin 2)
- S100A11 (S100 calcium binding protein A11)
- UBD (ubiquitin like modifier D)
- HBA2 (hemoglobin subunit alpha 2)
- SOD2 (superoxide dismutase 2)
- CHMP1B (charged multivesicular body protein 1B)
- ICAM1 (intercellular adhesion molecule 1)
- APOD (apolipoprotein D)
- GPNMB (glycoprotein nmb)
- FTH1P5 (ferritin heavy chain 1 pseudogene 5)
- DBI (diazepam binding inhibitor, acyl-CoA binding protein)
- RPL12 (ribosomal protein L12)
- PI3 (peptidase inhibitor 3)
- AKR1B1 (aldo-keto reductase family 1 member B)
- ID1 (inhibitor of DNA binding 1)
- ANXA5 (annexin A5)
- H3-3B (H3.3 histone B)
- HSPA6 (heat shock protein family A (Hsp70) member 6)
- LGALS1 (galectin 1)
- RPL37A (ribosomal protein L37a)
- ANXA2 (annexin A2)
- CXCL8 (C-X-C motif chemokine ligand 8)
- SERPINB2 (serpin family B member 2)
- SAT1 (spermidine/spermine N1-acetyltransferase 1)
- IL6 (interleukin 6)
- NDRG1 (N-myc downstream regulated 1)
- CXCL9 (C-X-C motif chemokine ligand 9)
- PPP1R15A (protein phosphatase 1 regulatory subunit 15A)
- MMP1 (matrix metallopeptidase 1)
- TNFAIP8 (TNF alpha induced protein 8)
- TNFRSF10B (TNF receptor superfamily member 10b)

Down-regulated or lower (103):
ACTB ACTG1 ADAMTS1 ADM AHNAK BTF3 C6orf62 CCT2 CD164 COL6A1 CORO1C CTDSP2 CXCL1 DDX17 DLK1 EEF1G EIF3CL EIF4A1 ENPP2 FAM3C FST GAPDH GDF15 GJA1 HLA-B
HLA-C HLA-G HNRNPA1 HNRNPA1P10 HSP90AA1 HSPA1A IGFBP3 IGHA2 IGHM IGHV1-69 IGHV4-31 IGK IGKC IGKV1OR2-108 IGKV4-1 IGL IGLC1 IGLC7 IL13RA2 IL1B INS-IGF2 ITM2A LIMS1 LOC652493 LPXN
M85256 MAGED1 MEST MFAP5 MLIP MMP2 MT1E MT1H MTCH1 NACA NDP NONO NPM1 NREP OGT OS9 PABPC1 PABPC3 PCBP2 PHLDA1 PPIA RACK1 RLIM RPL13 RPL13A
RPL18AP3 RPL22 RPL3 RPL39 RPL4 RPL5 RPLP0 RPS10 RPS12 RPS18 RPS2 RPS23 RPS6 S100A4 SEMA3C SGK1 SPARC SPARCL1 SUB1 TIMP1 TNMD TPT1 TUBA1B TUBB TXNIP
UBA52 VCAN W26593

Gene list: doxorubicin homo sapiens gpl96 gds3514 chdir
Study: GDS3514
